Perturbed factor: ZNF384 (DataSet_02_203)
Species: Homo sapiens
Database: KnockTF
Method: differential expression after knockdown or knockout of a transcription factor or cofactor; direction is not given

Most changed genes, in the source's order (500):
MAGED4 NPAS2 MGAM TBC1D30 LAIR1 IGSF9B MYOT DOCK10 MOBP FBN3 SYNE1 C1orf21 ZNF385D ESYT3 GRIA2 RETREG1 GABRA2 ANKRD20A4P MBP NPY6RP ARHGEF10L TMTC1 LAMA2 EPHA4 KNDC1
PLEKHG4B CLEC18A STRC ADAM11 GATA4 MYRF-AS1 ADCYAP1 TMPRSS3 ADAMTSL3 RASGRF1 LIF PRTG RIPK3 MAJIN FZD3 DDAH1 IGFBP3 EPS8 ADARB2 PARVG PDE7B ZNF516 CAGE1 CLDN5 LINC02908
RASL10A IGFL4 COL25A1 ULK2 A1CF SEC16B MGAT5B CGB2 CCDC149 CD79B PRAP1 CHI3L2 UNC5C ATP8B1 MAN1C1 MYBPC2 RSPH10B2 HRH1 SPATA13 NRN1L FMOD TNIP3 CELF4 SH2D1A ZFR2
P4HA3 CDYL2 CX3CR1 CALML6 DQX1 LOC100128398 SCAMP5 S1PR3 TRIM15 DOCK5 SLC5A12 GPBAR1 SH3BP4 IQCN SPTBN5 PLA2G4C SYCE1L FBLIM1 CIITA ABCA9 LILRB5 IGFBP5 TRPM1 TMEM121B C7orf33
WDR86 KIF12 LEMD1 CREB3L3 TGM5 PHETA2 KLK4 SLAIN1 PKD1L2 GSDMC KIF4B TRAF3IP3 TDO2 FAM133A NAGS SPATA21 LINC02145 KCNE1 PLEK CALD1 IRAK3 RASSF2 PMEPA1 ADAMTS17 SLC9A9
CAMK2A HEG1 AMZ1 GRIN1 TNN CAMK2D SVIL PCDHGB1 CATSPERE CDON LEFTY2 CDHR3 TACC2 ZFP28 DNAI7 FGD2 C17orf107 LDB3 LOC440173 TECTA HPGDS C8G TIE1 EPHA2 ENAH
LRRC32 C2orf81 TMEM132A SUSD4 YBX2 SLC39A5 SH2B2 ENKUR MDGA2 IQSEC3 EML6 IL2RA SMTNL1 TMEM121 NKG7 TNFRSF6B DCDC2B PGM1 OR2A20P MACROD2 H3-5 PSG4 HRG BCHE SLC4A3
FAM171B TOX MIP ITGA10 ABCA4 CTNNA2 ABLIM1 MMP9 HEATR4 B3GNT6 DISP2 FRMD5 ATP6V1G2 KIF25 FRAS1 C5orf47 PCSK1N MUC6 FPGT-TNNI3K TPRXL GCNT1 MYT1 PCP4L1 ITGB4 TRIM54
CCDC73 TMEM220 ATXN1 HSD17B3 GRHL3 ENPP6 TDRD6 NGEF DSC1 PTX3 CLEC3B PLN PAPSS2 ADAM32 FAM78B POPDC2 GRIP1 SASH3 SLX1B FANK1 PDZD9 NRXN2 REPS2 ARMC3 PPP2R2C
CYP1A1 GLT1D1 ANGPTL7 TREML4 CTSW GPNMB XAF1 ATP8A2 TTC39C TNFAIP6 LOC100268168 PFKFB1 ST6GALNAC3 PLXDC1 ZCWPW2 GNG13 PADI4 AKR1B10 ADAMTS10 STYK1 FAM174B HSD17B14 LINC03124 DGKG ENDOU
BMP4 ADCY4 RNF144B TTBK1 DPYS OVOL1 TMEM26 MSH4 TMEM204 MYO10 NR3C2 RXFP1 CLCN1 DNM1P35 FERMT1 KIAA1217 ANGPTL3 GOLGA7B GPC6 PAX5 GPR179 ROCK1P1 SLC25A34 PPP1R1C IL15
PITX3 YWHAH-AS1 ZBTB20 ZNF773 TRIM55 LMCD1 SLC2A9 ATL1 TEKT3 DNAH10 CPE BCO2 LRRC7 SYT1 LOXL1 KCNH3 RBMXL2 ERC2 LEKR1 DNAAF19 COL5A1 FLVCR2 CPA4 HP ANO2
SPACA4 EFNB3 ZFP91-CNTF CKAP4 SLC22A11 CIMAP1A TEKT2 KRT73 PKD2L2 RNASE6 SPATC1 ACP3 CCDC110 NOTCH3 FAM151B CRISPLD2 FMN2 HDAC9 GRM4 FST PPP1R3A KCNA7 KCNJ9 ZNF829 RTL9
RBFOX1 CMTM7 CLMN ECT2L CEACAM1 ATP8A1 C10orf105 KHDRBS3 GAGE10 COBL MSR1 CHN2 PFN2 FBXW10B PDGFRB TCF24 LOX NEDD9 SLC14A1 CIMIP2B SLC49A3 KLKB1 CD274 TNFRSF11A DISP1
ACTA2 RNF112 ACSS1 SLC2A10 OSM ATP8B4 ALPI DCDC2 SYT13 CHD5 KCNMB4 DMKN HEPHL1 RNLS VNN2 PCNX2 KCNS3 MTNR1A BEST3 CYP4F3 SHISA4 CDH18 GNA15 NOX1 ABCG1
POU5F1P4 PCDHGA9 CHRNA3 CATSPER3 DTNA CD7 OTOA ALDH8A1 SLC38A8 ANKRD35 NPY1R GEM FAM167B GPR146 FAIM2 FREY1 KIRREL2 RAB37 KCNT1 CBLIF ACTA1 SFRP5 PGLYRP4 ITGAM KCTD17
AOX1 SAMD5 RAB36 EXTL1 CD14 GPR20 HES7 BIK VWA5B2 LOC440600 PRPS1L1 WNT11 SLC26A7 LCN2 ESRP1 CES5A ZNF541 SLC45A2 CYTIP TNC TNNC1 LINC02381 HPX ANK2 RPL23P8
WNT16 GAS7 CHRNE ARTN MYCT1 DUSP6 MED12L EGFR ZNF827 CHRFAM7A FAM153A NPTX1 SUSD5 HTR3E FLJ41941 CTSO ARHGEF5 RNF125 TTLL9 CALHM1 DLGAP2 GABRR2 TEK AFAP1L1 LRRC2
CAMK2B COL4A4 LTBP2 TEX14 ST14 GDF9 LY6G5C SNORA84 HHIPL2 H2BC14 CDHR5 ATAD3C ADRA1D PLEKHA7 ARK2C CLDN4 DNAH12 L1CAM MPP2 PKD2 CAMK2N2 CRB3 CA3 COG6 FBXL22
ITIH4 CAV1 CEND1 ACSBG2 EPB42 CALY CYP2A6 TREX2 PKHD1L1 PRICKLE1 NPFF GZMH IKZF2 KLF7 GPD1 FGF5 LRRN2 DCN FGF1 TNFSF4 NKX3-1 NPM2 SHD GPX1 TEX56P
